# CPC005 MCF7 6H-lasalocid sodium-10.0

Organism: Homo sapiens
Source: Enrichr library LINCS L1000 Chem Pert
Set type: genes differentially expressed after treatment with a drug or compound
Resource: https://clue.io/

Up-regulated or higher (54):
AASS, ABCC5, AKR1A1, ALG12, AMACR, ANKRA2, APLNR, AQP7, ARHGAP28, ATN1, ATP6V0E1, BATF, BHLHE40, BRD3OS, CACNA1G, CACYBP, CBFA2T2, CBX3, CCNH, CCR9, CD3E, CDC42EP4, CEP68, CEP76, CFTR,
CLU, COL4A3, COMMD8, CPD, CR2, CTRL, CYP2E1, DNAH3, DNMT1, DSG2, DTNB, ENSA, FAIM, FBXO11, FSCN1, FSD1, GAPDH, IKBKB, IKBKE, KRT5, LSM14A, MARS1, MIA2, NAXD, NPR1,
POLD4, PRAF2, PRPF18, TLCD3A

Down-regulated or lower (13):
TP53BP1, HEBP2, HOXB8, CASP2, DUOX2, RAI14, MELK, ZYX, GH1, ATP5MJ, CALM1, ARFGEF1, LHX1
